Organism: Homo sapiens
Source: Harmonizome dataset Tahoe Therapeutics Tahoe 100M Perturbation Atlas
Set type: drug perturbation
Association: gene-drug perturbation associations by differential expression of gene following drug perturbation
Measurement: gene expression by RNA-seq

Increased expression (100):
GRIK1 SLC7A2 STAT1 FNDC3A TXNRD1 ENO1 RIMS2 AOPEP PDE10A CNKSR3 NR3C1 CPE SRRM2 FAT1 COL22A1 TMSB4X SCG2 RIT2 DOCK5 MACF1 EIF2AK2 PLSCR1 CHGB PARP14 ARHGAP26
SNAP25 MX2 SP100 MYCBP2 GDAP1 NBEA TRAPPC9 TOX ELL2 STAU2 SMOC1 ST18 RIGI OAS3 KIF26B PEX5L PRKDC SCG3 KCNJ6 SYNE2 TTC28 TMEM255B DNAH14 RNF213 WWOX
MAPRE2 ASIC2 DOK6 CNTNAP5 SPTBN1 GAREM1 F2RL3 DSPP PPARGC1A SASH1 STPG2 PITPNM2 DST HMGB3 EPHA4 DUSP10 TRPA1 MTAP CHGA GNL3L RPH3AL CDC42BPA NRP1 MPRIP SHTN1
KIAA0825 ZCCHC2 TNFRSF21 ZBTB7C MYH9 PMP22 NCKAP5 UNC5D ZC3HAV1 MAN1C1 XRCC6 GLCCI1 MDGA2 DUSP4 HUWE1 ZC3H12B LRRTM4 TBC1D5 GNGT1 UGGT2 SVIL ANKRD26 POU6F2 ARFGEF3 H1-0

Decreased expression (100):
- TENM1 (teneurin transmembrane protein 1)
- GPC6 (glypican 6)
- NDRG1 (N-myc downstream regulated 1)
- DTNA (dystrobrevin alpha)
- PTMA (prothymosin alpha)
- NALF1 (NALCN channel auxiliary factor 1)
- GBE1 (1,4-alpha-glucan branching enzyme 1)
- GRB10 (growth factor receptor bound protein 10)
- CAMK1D (calcium/calmodulin dependent protein kinase ID)
- HSP90AA1 (heat shock protein 90 alpha family class A member 1)
- RORA (RAR related orphan receptor A)
- SGIP1 (SH3GL interacting endocytic adaptor 1)
- CADM1 (cell adhesion molecule 1)
- CENPF (centromere protein F)
- PLOD2 (procollagen-lysine,2-oxoglutarate 5-dioxygenase 2)
- ESRRG (estrogen related receptor gamma)
- ZNF292 (zinc finger protein 292)
- CAMTA1 (calmodulin binding transcription activator 1)
- TRIO (trio Rho guanine nucleotide exchange factor)
- EGR1 (early growth response 1)
- PSME4 (proteasome activator subunit 4)
- MSI2 (musashi RNA binding protein 2)
- MCL1 (MCL1 apoptosis regulator, BCL2 family member)
- ERRFI1 (ERBB receptor feedback inhibitor 1)
- HSPH1 (heat shock protein family H (Hsp110) member 1)
- RPS21 (ribosomal protein S21)
- EYA2 (EYA transcriptional coactivator and phosphatase 2)
- NIPBL (NIPBL cohesin loading factor)
- ROBO1 (roundabout guidance receptor 1)
- PABPC1 (poly(A) binding protein cytoplasmic 1)
- DENND1A (DENN domain containing 1A)
- NAP1L1 (nucleosome assembly protein 1 like 1)
- PSD3 (pleckstrin and Sec7 domain containing 3)
- NCOR1 (nuclear receptor corepressor 1)
- CHD7 (chromodomain helicase DNA binding protein 7)
- REV3L (REV3 like, DNA directed polymerase zeta catalytic subunit)
- MATR3 (matrin 3)
- HOMER1 (homer scaffold protein 1)
- ARID4B (AT-rich interaction domain 4B)
- G2E3 (G2/M-phase specific E3 ubiquitin protein ligase)
- PPP2R2A (protein phosphatase 2 regulatory subunit Balpha)
- DYRK1A (dual specificity tyrosine phosphorylation regulated kinase 1A)
- TPD52 (tumor protein D52)
- MBNL2 (muscleblind like splicing regulator 2)
- ADARB2 (adenosine deaminase RNA specific B2 (inactive))
- TOP2A (DNA topoisomerase II alpha)
- MED13L (mediator complex subunit 13L)
- TAX1BP1 (Tax1 binding protein 1)
- TTC19 (tetratricopeptide repeat domain 19)
- UBR5 (ubiquitin protein ligase E3 component n-recognin 5)
- HSP90B1 (heat shock protein 90 beta family member 1)
- NUP58 (nucleoporin 58)
- HNRNPA2B1 (heterogeneous nuclear ribonucleoprotein A2/B1)
- KLHL29 (kelch like family member 29)
- IGF2BP3 (insulin like growth factor 2 mRNA binding protein 3)
- WAC (WW domain containing adaptor with coiled-coil)
- MCTP1 (multiple C2 and transmembrane domain containing 1)
- PCBP3 (poly(rC) binding protein 3)
- HIVEP2 (HIVEP zinc finger 2)
- ZCCHC7 (zinc finger CCHC-type containing 7)
- POTEF (POTE ankyrin domain family member F)
- RERE (arginine-glutamic acid dipeptide repeats)
- PIAS2 (protein inhibitor of activated STAT 2)
- APP (amyloid beta precursor protein)
- JAM3 (junctional adhesion molecule 3)
- EZH2 (enhancer of zeste 2 polycomb repressive complex 2 subunit)
- EXT1 (exostosin glycosyltransferase 1)
- BHLHE40 (basic helix-loop-helix family member e40)
- PCCA (propionyl-CoA carboxylase subunit alpha)
- PUM2 (pumilio RNA binding family member 2)
- ASH1L (ASH1 like histone lysine methyltransferase)
- NOP58 (NOP58 ribonucleoprotein)
- PDIA6 (protein disulfide isomerase family A member 6)
- PUM1 (pumilio RNA binding family member 1)
- CNOT1 (CCR4-NOT transcription complex subunit 1)
- P4HB (prolyl 4-hydroxylase subunit beta)
- MRPS6 (mitochondrial ribosomal protein S6)
- XPO1 (exportin 1)
- LIMCH1 (LIM and calponin homology domains 1)
- ONECUT2 (one cut homeobox 2)
- IQSEC1 (IQ motif and Sec7 domain ArfGEF 1)
- TRA2A (transformer 2 alpha homolog)
- SLC5A3 (solute carrier family 5 member 3)
- VEGFA (vascular endothelial growth factor A)
- FNDC3B (fibronectin type III domain containing 3B)
- AFF1 (ALF transcription elongation factor 1)
- HNRNPU (heterogeneous nuclear ribonucleoprotein U)
- CALCA (calcitonin related polypeptide alpha)
- MAP4K5 (mitogen-activated protein kinase kinase kinase kinase 5)
- IGFBP2 (insulin like growth factor binding protein 2)
- CTNNA1 (catenin alpha 1)
- DNAJC1 (DnaJ heat shock protein family (Hsp40) member C1)
- SREBF2 (sterol regulatory element binding transcription factor 2)
- ADAM17 (ADAM metallopeptidase domain 17)
- PAN3 (poly(A) specific ribonuclease subunit PAN3)
- PPP6R3 (protein phosphatase 6 regulatory subunit 3)
- BCL2 (BCL2 apoptosis regulator)
- DNAJC3 (DnaJ heat shock protein family (Hsp40) member C3)
- MIS18BP1 (MIS18 binding protein 1)
- ANKRD28 (ankyrin repeat domain 28)

Gene set: Pyridoxine (hydrochloride)_SHP-77
Pyridoxine (hydrochloride) perturbation in SHP-77 cell line (Tahoe Therapeutics)
